CPC006 HT29 6H-pik-90-10.0
Homo sapiens, Enrichr library LINCS L1000 Chem Pert

Set type: genes differentially expressed after treatment with a drug or compound
Resource: https://clue.io/

Up-regulated or higher (31):
- ADK (adenosine kinase)
- ANKMY1 (ankyrin repeat and MYND domain containing 1)
- ANXA2P2 (annexin A2 pseudogene 2)
- ARFGEF1 (ARF guanine nucleotide exchange factor 1)
- ATF2 (activating transcription factor 2)
- BCL6 (BCL6 transcription repressor)
- BIRC2 (baculoviral IAP repeat containing 2)
- CALU (calumenin)
- CAPN10 (calpain 10)
- CCNA2 (cyclin A2)
- CCND2 (cyclin D2)
- CCT6A (chaperonin containing TCP1 subunit 6A)
- CHRNG (cholinergic receptor nicotinic gamma subunit)
- CLEC4A (C-type lectin domain family 4 member A)
- COMMD4 (COMM domain containing 4)
- CTRB2 (chymotrypsinogen B2)
- CTTN (cortactin)
- DOCK6 (dedicator of cytokinesis 6)
- EBP (EBP cholestenol delta-isomerase)
- ETV2 (ETS variant transcription factor 2)
- GNAI2 (G protein subunit alpha i2)
- GTF2H3 (general transcription factor IIH subunit 3)
- HBS1L (HBS1 like translational GTPase)
- HCCS (holocytochrome c synthase)
- NPHP4 (nephrocystin 4)
- PLEKHH3 (pleckstrin homology, MyTH4 and FERM domain containing H3)
- RABL6 (RAB, member RAS oncogene family like 6)
- SPAG7 (sperm associated antigen 7)
- TSKU (tsukushi, small leucine rich proteoglycan)
- XIST (X inactive specific transcript)
- XK (X-linked Kx blood group antigen, Kell and VPS13A binding protein)

Down-regulated or lower (21):
DPP6 FOXO1 DHRS9 ASAP3 ABHD2 FGFR2 SH3BP5 RGS10 AGFG2 NPC1 EED AIP DICER1 BBIP1 TSPAN3 ASS1 TNIP1 TCERG1 GAD1 FKBP4 AIM2
